Screen: Cell-essential genes in MIA PaCa-2
Species: Homo sapiens
Database: BioGRID ORCS
Description: Genes with a Scaled Bayesian Factor (BF) greater than 0 were identified as fitness genes (hits) for this cell line in this CRISPR screen. The modified BAGEL analysis computed gene-level BFs by the sgRNAs by averaging them instead of summing them. A 5% FDR threshold was used.
Cells: MIA PaCa-2 (Cancer Cell Line)
Setup: Timecourse, 14 Days
Phenotype: cell proliferation
Library: Human CRISPR Library v.1.1 (CRISPRn, knockout, Cas9)
Format: Pool, negative selection
Genes scored: 17995
Analysis: BAGEL
Hit criterion: Score.1 (Bayes Factor) > 0.0
Study: Behan FM (2019), PMID 30971826

Hits (1586):
EEF1A1, USP17L5, SS18L2, DKC1, SNUPN, TUBGCP3, ELOC, RPL17, H2AC14, CDC23, POLA2, SF3B2, UBTF, TSG101, TCP1, PMF1, EIF2B2, PAFAH1B1, MPHOSPH10, PSMB4, PRMT1, VCP, PELO, EIF1, VPS28,
SF3B4, CCNK, PKMYT1, CKAP5, NRDE2, RBX1, HNRNPK, RPAP1, DTYMK, PRPF31, DYNC1I2, POLR3B, CTDP1, ALYREF, SACM1L, USP39, MFAP1, GINS1, WDR33, COPB2, RBMX, TUBA1C, RCC1, NIFK, POLR3A,
POLR3K, RPS23, DYNLRB1, CHMP2A, TUBGCP4, POP5, CCT3, NPLOC4, MAK16, TICRR, SRSF2, EEF2, IDH3A, RACGAP1, RPL11, ARIH1, GTPBP4, MCM7, ATP6V1A, WDR77, RUVBL2, LSM2, POLD1, PRAMEF6, PRELID3B,
BYSL, CENPE, NUP93, PCID2, WEE1, ATP6V0D1, PTPN23, PSMA7, CDC16, NOP16, PABPC1, NOL6, EPRS1, TUBB, PSMC3, PSMB6, PSMB3, PSMA6, PSMA3, PSMA2, PRPF38A, PRPF19, PRELID1, POLR2K, POLR2F,
POLR2B, POLR2A, PLK1, PHB2, PHB1, ORC6, NPIPA5, NOP58, SNU13, NEDD1, NCBP1, CIAO3, NAA38, MYC, MED6, MAT2A, MARS1, MAD2L1, LSM3, LRR1, LCE1E, KRAS, KIF23, KIF11, INCENP,
IARS1, HSPA9, HSPA8, HMGCS1, H2BC15, H2BC9, H2BC7, H2BC4, GYPE, FAU, FAM86B1, ESPL1, EIF3F, EIF3B, EIF1AX, DTL, DHDDS, DBR1, DARS1, CSE1L, COPS5, CHMP4B, CDT1, CDK1, CDC27,
CCT4, BIRC5, BCL2L2-PABPN1, BANF1, AURKB, ATP6V0C, ATP2A2, ANAPC10, ACTR10, ABCE1, YRDC, YARS1, VPS25, UBL5, UBE2I, UBA52, POLR1F, TUBA1B, TOP2A, THOC2, SRSF3, SRP54, SNRPG, SNRPF, SNRPE,
SNRPD3, SNRPA1, SMU1, SF3B5, SF3B3, SF3B6, SF1, SARS1, RSL24D1, RRN3, RRM1, RPSA, RPS8, RPS4X, RPS3, RPS29, RPS28, RPS20, RPS19, RPS18, RPS15A, RPS15, RPS12, RPS11, RPLP2,
RPLP1, RPL8, RPL7, RPL5, RPL37A, RPL34, RPL31, RPL30, RPL3, RPL27A, RPL26, RPL23A, RPL23, RPL21, RPL19, RPL18A, RPL15, RPL13, RPL12, RPA3, RPA1, RGPD6, RANGAP1, RAN, PUF60,
TRAPPC3, RPL7A, TSR2, SPC24, SNRPD1, XRCC6, H2BC3, PCNA, EIF6, NAA50, RPL32, CDC7, COPB1, SPC25, RPS21, RPS7, HNRNPL, KANSL2, RPL6, AQR, SF3A3, LSM5, VPS18, EXOSC4, DMAP1,
RPL24, KIF18A, XAB2, NUTF2, GMPPB, TRMT112, LSM7, SNW1, SEC61A1, ANAPC1, TIMM23, PSMD2, RTF2, NARS1, KCMF1, NEDD8, UTP4, POP1, BRD2, LDB1, ERCC3, VMP1, ACTL6A, HAUS3, ARCN1,
CARS1, RPS27A, UPF2, DCTN4, NAA15, WDR43, TTC27, SPOUT1, PFDN6, CPSF3, RCL1, ABCB7, DAD1, MDN1, NUBP1, DDX54, RPP38, GTF2B, CHEK1, HEATR1, EIF5A, NIP7, NSF, IGBP1, DDOST,
CLP1, PSMB5, MED20, NUP50, TUBG1, SEM1, PSMD3, SUPT16H, INTS6, NCAPG, MCM2, ERH, UBR4, NUP155, KIN, TBCB, PSMD12, EXOSC2, EXOSC9, SRSF11, POLR2C, GPN2, ECD, TSLIG1, RRP9,
TRNT1, ELOB, PRC1, EIF3A, DHX37, PRPF40A, RPF2, WDR75, SPDL1, RSL1D1, GTF2E2, PAM16, CAPZB, THOC5, TMA7, MED14, RBBP6, MED28, INTS9, SART3, MED11, GINS2, PAK1IP1, PCBP2, ANKLE2,
WDR1, RHEB, PDPK1, CDK4, TPX2, GAK, PSMD11, NAT10, POLR2G, CDC5L, LAMTOR3, CCT6A, DNM2, HINFP, COPS6, SNRPD2, SMC1A, SMC4, RPL36A, EXOSC3, EXOSC6, SCD, RPL36, ALG2, DDX18,
CFLAR, ARL2, SRP19, TRAPPC1, STAMBP, EIF3D, LTO1, SRSF7, QARS1, INTS11, RPL10A, MED4, CRNKL1, CNOT3, BUB3, TUBGCP5, DDB1, SIN3A, TOP3A, RRS1, GNL3, GUK1, MCM5, SBDS, DDX49,
UFD1, EIF4A3, EIF2B3, CDC20, POLR2L, NUP160, TANGO6, TFIP11, MED22, EFTUD2, RPS16, RPA2, GGPS1, TAF6, PSMC4, KARS1, CSTF3, PSMA5, SMG1, DCTN6, UTP20, POLD2, MED30, PHAX, COPS8,
KRR1, HAUS1, U2AF1, EIF2B4, GOSR2, PFN1, SNRNP25, HNRNPH1, PSMD6, FARSB, TIMM13, FBXO5, ZNHIT2, DDX56, THOC3, GRPEL1, HAUS5, RAD51, NCBP2, OGT, NUP85, POLR2H, TUBGCP6, NHP2, RPL38,
DUT, PSMB2, SEC61G, RPL4, UBAP1, RAD21, CDK11A, EXOSC7, CHCHD4, RIOK1, ATR, PGAM4, RRP12, COPS2, DHX15, PRMT5, SAMM50, CWC22, NSA2, CDC37, COPZ1, NUP88, UBE2N, DIMT1, ARFRP1,
SEC13, BMS1, FIP1L1, GINS4, GPKOW, SNAPC1, CDK9, TOMM22, U2AF2, WDR3, RPS5, ALG1, LSM4, CDC123, LUC7L3, GGTLC2, PLRG1, HAUS7, EIF2S3, TIMM44, DCTN3, CCT8, DDX47, ACTR1A, PWP2,
MTBP, CDC6, ZPR1, CDK7, CLTC, THOC7, NOP56, SNRPB, SRBD1, PRIM1, SUPT6H, SKP1, NAPA, HYPK, RFC5, ISG20L2, SART1, SNAPC3, LAS1L, TTC1, FDX2, MT1E, POLR2D, RBM25, WDR70,
EIF3E, ACTR2, SDAD1, ADSL, NVL, RPL22, CDC42, NRF1, SRPRA, PSMD14, SON, SNRNP27, SNF8, CDC45, NUMA1, SDE2, CLNS1A, EXOSC8, USPL1, KRTAP9-4, CRCP, RPLP0, SRSF1, UPF1, AARS1,
RNMT, POLR1C, GTF2E1, RBM17, ELL, DDX21, VARS1, LARS1, SAE1, YJU2, NOP14, BUD23, POLR1B, RAC1, MCM6, PRPF8, MIS12, GNL3L, TONSL, MVK, CPSF6, BOP1, GNL2, COPA, ATP6V1E1,
TUT1, EIF3I, DCTN2, RPS9, PSMC6, TXNL4A, SF3A2, RPL18, RBM22, RABGGTB, PSMB1, NXT1, NUDT21, IMP3, FARSA, DDX10, ATP6V1B2, UROD, POLR3E, TRAPPC11, MCM3AP, U2SURP, CCDC51, PPIL4, NKAP,
NUS1, CCND1, PDCD7, TUBGCP2, XRN2, CPSF2, RBBP4, GMPS, RACK1, BRIX1, CHMP6, DHX33, CCT7, POLR2E, WARS1, CFAP298, SLC25A3, CHERP, XRCC5, SPCS3, ALG1L1P, ANAPC2, KPNB1, HCFC1, VPS37A,
MTOR, PPP1R12A, ATL2, CRKL, CENPM, PSMD13, ATP6V1G1, PHF5A, H2BC13, SNRNP35, DONSON, TNPO3, PCBP1, PSMD1, PTMA, H2AC15, TRAPPC8, EIF2B5, XPO1, SNRNP200, DDX52, TOP1, USP8, BRF2, SSU72,
DYNC1H1, PLK4, ANAPC4, PTPN11, FBL, MCM4, TOPBP1, TAF1B, PES1, BCAS2, UTP11, PCF11, ACTB, ARGLU1, NUP62, NUF2, EIF1AD, IPO13, CLSPN, CHAF1B, MFN2, RPL27, SUPT5H, EIF4G1, YAE1,
XRN1, GARS1, HTATSF1, ISCU, 729574, RPS13, TARS1, RBM14, BUD31, INTS4, GTF3C2, RRP15, RPS6, PPIL2, PPP1CB, MED31, FECH, MTREX, PCYT1A, RFC4, RNF20, PRPF38B, MICOS10, RPL35, BRF1,
POP7, CDC73, MCRS1, PPP1R7, SF3A1, ABT1, RAE1, CINP, MED27, RPL14, LSG1, POLR3C, POLR2I, PPP1R2, HGS, FTSJ3, NELFA, SNAPC2, NSL1, H2BC11, WDR46, RPL13A, DENR, COPE, RBBP5,
PSMB7, POLD3, PMF1-BGLAP, PRPF4, UTP15, TBL3, DHX16, TBC1D3F, LCE2A, RRM2, IFITM3, NPAT, MRPS21, TXN, MRPL34, EFL1, AKIRIN2, SLU7, PSMC5, CTCF, TRAPPC2, NUCLEOLIN, UTP18, SSX4, PSMD7,
CCT2, POLR3F, HARS1, NUP214, WDHD1, ZNF207, SCAP, DNAJA3, STARD7, DHX8, NUP58, SYMPK, ATXN10, SMARCA5, SRP72, MEPCE, UBE2M, KRTAP5-10, DNAJC17, TAF1, SMC3, KIF20A, LTV1, GTF2H2C, CCNH,
RPS14, UTP25, PNPT1, GPS1, SGO1, RPAIN, MRTO4, WAC, NGDN, GPN1, PABPN1, MAX, GTF3C1, ERVW-1, TCERG1, RPS24, NOL7, AFG3L2, EIF2S1, CDCA5, RBM39, UBE2C, NDUFB3, CDC26, TFAM,
NOL10, PPAT, RRP7A, TMEM258, ZC3H8, MASTL, NUP133, TRA2B, INTS8, HNRNPU, RUVBL1, RFC3, SRRT, UTP6, H2AC16, PGD, ANAPC5, CCDC59, EIF3CL, RBBP8, ORC1, DDX23, WBP11, ITGAV, H2AC17,
COPG1, KRTAP4-11, NOL9, TAF2, BRD4, FNTB, COXFA4, SNRNP70, H3C13, SLC7A6OS, TIMELESS, ALDOA, MRPS18C, PPWD1, TCEAL7, COX17, RABL2A, ZBTB11, NOC2L, CIAO2B, ZCCHC9, RNF103-CHMP3, LSM11, ZBTB35, BRD8,
ELAC2, EMC7, NUDT4, EXOSC5, PSMA1, POLE2, KRTAP5-6, H2BC6, RPS2, POLR1H, SMG5, YTHDC1, CHAF1A, UBIAD1, DDX41, RNF113A, ATP1B3, DDX39B, PPP2CA, SLC4A7, PPA1, SYS1, SMC2, TMA16, LAMTOR2,
CHMP3, PFDN2, HDAC3, TAF12, KAT8, CENPW, RPP30, PPP2R1A, PDCD11, NDE1, FAM50A, ECT2, WDR36, SSRP1, DDX5, TRIAP1, DPY30, NCAPD2, POLE, RAMAC, GBF1, MED17, KNL1, CCT5, TRIM49D1,
RBM19, NOP9, NUP205, SNAPC4, DHFR2, BUB1B, SLC39A7, PSMD4, NMD3, GTF2A1, FAM32A, AATF, ELP4, RPP14, GTF2A2, DDX6, VCY, SENP6, MRPS14, POP4, VEZT, SETD1A, GABPA, RRP1, TAF1C,
PNN, RAD1, TP53RK, PREB, CTNNBL1, PPP1R10, MED26, YBX1, NLE1, ZNF143, SLC35B1, NUDC, ZNF141, SMNDC1, TTI1, RPL7L1, NAA20, PRPF3, NRBP1, RPL28, PPP1R8, SCFD1, DDX24, DR1, ATP6V1C1,
CAD, ASH2L, INTS2, TIMM9, TRRAP, SAP30BP, ALG11, ATP5F1A, SRP68, ADAR, LAMTOR1, SBNO1, INTS5, TOMM40, NDUFAB1, MMS22L, RARS1, CUL3, ALG14, CSNK2B, GOLGA6A, ANGPTL3, GTF3C4, WDR12, MCM3,
ACTR6, NDUFA11, TMX2, SRSF10, ELP3, PRPF18, TAF10, UBA1, CCNA2, SF3B1, ATP5MG, VPS16, HAUS4, EEF1G, MAP3K7, TRAPPC5, THAP1, TSR1, COQ4, TTI2, UQCRH, WDR82, PISD, DPH3, INTS3,
PSMA4, METAP2, ITGB5, EIF3J, NAA10, WDR5, RNGTT, PRPF6, VHL, TIPIN, GTF2F2, NIPBL, NOL11, GPN3, SFPQ, EBNA1BP2, ATP6AP1, PPP1R11, NELFB, TUBB4B, HSP90B1, UBA6, ATP6V0B, USP37, EIF5B,
USP36, NDUFB9, AFG2A, URM1, RPTOR, DNM1L, DDX42, TAF13, RTF1, GINS3, CDCA8, RPL35A, ATP6V1D, PRAMEF5, SAP18, DPAGT1, EIF3H, DCTN5, CYCS, NOL12, SYF2, EIF3C, CENPN, RAB28, FURIN,
INTS1, COPS4, SKA1, ATP6V1H, ATP1A1, LYRM4, PFDN5, UBE2D3, LCE1F, AAMP, EXOC3, CENPK, PRR13, UTP23, TBCD, CIAPIN1, PDRG1, URI1, ADSS2, NDUFC2-KCTD14, LYRM7, INTS7, DAP3, DEXI, TIPARP,
ETF1, TAF7, COX6C, ESS2, NOL8, MCM10, ABCF1, IMP4, ERCC2, HAUS6, AURKA, RNPS1, CNOT7, LCE1A, UBB, PSMC1, THG1L, SSB, HSPA13, ZNF335, SDHC, UBA2, GTF2H1, RIOK2, SNAPC5,
PRKAG1, EIF2S2, FCF1, NDUFS5, DHFR, CENPC, PMPCA, H3C14, NELFCD, H2AC6, GTF3A, MCL1, DGCR8, OSGEP, RINT1, MRPS10, MT1B, UBE2H, KIF14, RFC2, USP18, GTF2H2, H3-4, EIF4A1, TPRKB,
RNPC3, CRCT1, IGF1R, SRCAP, TRPM7, VBP1, UBE2L3, H2BC5, GNAQ, BANP, SUDS3, LIMS4, FNTA, VIRMA, DSN1, ACTG1, MRPS11, RAD51C, DDX27, PTBP1, EIF2B1, YPEL5, NT5C3A, HMGB1, EIF5AL1,
FMC1-LUC7L2, DNTTIP2, RBSN, TIMM10, DDX3X, POLRMT, LCE2B, NCAPH, USP10, BDP1, HMGCR, MRPS6, GTF3C3, NOA1, KRTAP5-11, TPR, CEBPZ, RPP21, VPS39, LDHA, EIF4E, CEP55, PPP4R2, SERP1, RHOQ,
KANSL3, ZMAT5, CHMP5, PSMG3, PPP4C, NUFIP1, LCE2C, POLR1A, NOB1, HNRNPC, PRB1, COX7C, DNAJC8, NUP54, H2AB1, TBCA, ELP6, SKA2, STX18, GRB2, KIF4A, TSEN2, NDUFB1, AGAP6, COG3,
UBE2NL, RPN1, ILF3, ZNF407, ZNF273, ARPC4, UBE2S, UXT, DHX38, VPS29, ATP6V1F, PAPOLA, DDX20, DDX46, RHOA, GGTLC1, TDG, EXOC2, EEF1E1, CIT, RBMXL1, POMP, CCNC, OSTC, H2AC12,
LIN52, LIMS3, PNO1, ASPM, TFRC, ATP5F1D, ZNG1A, LONP1, TOE1, HNRNPA1, LCE2D, UMPS, SPDYE1, ZNF486, ZNG1C, CIAO1, ATP5MF, SOD1, PRDX3, SLC31A1, CDS2, SKP2, IPO7, MZT1, NOM1,
COA5, TRIM37, ZNF830, EXOSC1, ARID2, URB2, AFG2B, PPP1R15B, RASA4, PLGLB2, OLA1, RPS19BP1, TTC4, POT1, ALG10, GAR1, CACTIN, MED18, EAPP, ZNHIT6, PPP1CA, YWHAE, TCP10L2, ISY1, KRTAP5-1,
SRFBP1, OPA1, SPCS2, DEFB125, NOP53, BRWD1, MLST8, HAUS2, EEF2KMT, OSBP, NT5DC1, THOC1, DLST, PRPF39, CHD1, SLC9B1, CWF19L2, EIF5, MAU2, ATP6AP2, RPS10, MRPS24, ANAPC11, WNK1, GSPT1,
ATP5F1B, NELFE, ZBTB17, KNSTRN, SUMO2, MRPL4, CTU1, RNF8, ARPC3, OTOP1, COX7B, THAP5, RFT1, CHORDC1, FNBP4, MRPL48, TAF8, WDR25, POLR1E, LSM6, TTK, TTF1, MRPS22, GABPB1, DDX11,
HMGA1, SPATA4, SRRM1, ELMO2, METTL14, NOP10, BPTF, HNRNPA3, NFYC, BUB1, IGLON5, E2F6, SRP9, DYNC1LI2, PAICS, ARF1, SSBP3, ORC4, UPK3BL1, TFB2M, MOCS3, SASS6, MRPL10, RPN2, HIGD1A,
VDAC1, ATP5PD, KRTAP4-2, PFDN1, SLC3A2, RPF1, RAD17, PIK3CA, ARHGAP11B, MED10, MRPL43, CDC40, GTF2IRD2, PDCD6IP, SNRNP48, SPAG5, ATF2, EIF3M, YEATS4, TAF1A, AKR1B15, HIKESHI, PELP1, KDM2A, VEZF1,
FSAF1, CEP85, RBMX2, GTF2H5, RMP64, NDUFB7, PGGT1B, HNRNPA2B1, MRPS5, EIF3G, ARF4, YKT6, ARHGAP11A, MYBBP1A, PPP3CB, DENND10, SNRPC, H2BC8, MST1, ZNF217, ZFX, LARP1B, RRAGA, BUD13, GTF2IRD2B,
EWSR1, SLC7A5, LENG8, MRPL37, BAP1, ESCO2, KRTAP9-2, COX6B1, NDC80, POTEJ, ENSA, PMPCB, KRTAP4-7, RIMBP3B, XCL1, DCTN1, GNG5, MTPAP, TEX10, ATP5ME, MRPS12, AP1S2, ACTR3C, SMS, HSPA5,
MT1A, NSUN5, MED7, LETM1, SLC25A38, MRPL36, MBD3, PRP4K, MBD3L3, SPRTN, ELP1, HBS1L, SNX13, CSTF1, VPS35, OGDH, POM121C, MTRF1, E4F1, ZRANB2, RPAP2, RMP24, RBM42, CCDC86, NDUFS2,
TAF5, PARL, TMSB4Y, BNIP1, CXXC1, TRMT5, TINF2, KAT5, DLD, IPO11, POC1A, CDAN1, ING3, RNF31, MED8, UTP3, FAAP20, HSPE1-MOB4, NOPCHAP1, CKS2, F9, WDR18, RAP1A, SEC16A, BAZ1B,
NT5DC3, RUMY4, CCDC174, ZNF569, H2AZ1, CTAG1B, PPAN, SRPRB, SLC25A5, INO80, NAA30, NUP98, NCAPH2, PAF1, TCOF1, ACIN1, SPRR1B, DHX36, PNISR, BMPR1A, SUGT1, TEFM, DOHH, LLPH, SPANXA2,
BCCIP, FLII, POLR1G, IARS2, NDUFA9, USP12, MED21, NDUFA13, LUC7L2, USP7, RABGGTA, NUP107, KIFC1, ZNF285, ADAM21, BTBD7, ZFC3H1, DEFB128, TELO2, DRD5, RLIM, DCP2, TIMM22, TTF2, ILK,
ZNF479, GPATCH1, TCAF1, WDR74, COX20, RTCB, IK, SRSF6, LMNA, SSX2, TXNL4B, YWHAZ, ZNF148, KRTAP5-5, COP1, MRPS33, PLA2G10, SPMIP10, ULBP2, ENY2, ZNF593, ELP2, IPPK, GML, PPP6C,
KRTAP5-3, ZNF225, SKA3, BRI3, HSBP1, ZNF85, RAB7A, CD44, DNAJC11, IST1, DROSHA, EGR2, HGF, NFS1, INS, MRPL17, PDIA5, DHX30, IRS1, SPRR2G, NDUFA3, SDHB, SCGB1C1, SLC2A1, RAP1B,
SRP14, PUM3, CCNB1, XPOT, GOLT1B, REPS1, AP3S1, GANAB, MRPS25, UBE2V1, DBF4
